Gene set: Sirt3 KO mouse GSE30552 sample 443
Species: Mus musculus
Database: Enrichr library Gene Perturbations from GEO
Study: GSE30552
Set type: genes differentially expressed after knockdown, knockout, mutation or overexpression of the named gene
Resource: http://www.ncbi.nlm.nih.gov/geo/

Up-regulated or higher (312):
Sult3a2, Afm, Slc22a27, Nfil3, H2-T22, Tex28, Il23a, Ntsr1, 4921536K21Rik, Or2ak4, Ripk3, H2-Q6, Il1bos, Vpreb1b, Hdgfl1, Atp6v0d2, Pdp2, Gm5941, Tor3a, Il1b, Amer1, Tuba3b, Sult1a1, Eif1ad6, Gm839,
Zfp69, Slc2a1, Defa6, Serpinh1, Hal, 1700001J11Rik, Ppp1r3c, Rnf186, Neil3, Kyat3, Lipg, Noct, Il1rl1, Cela3a, Krtap4-6, Krtap2-20, Hp, Ugt3a1, Actbl2, Leap2, Lingo4, Pvalb, Tbc1d10a, Tmprss9, Or11g7,
Epha2, Gm11517, P2ry4, Gkn2, Orm2, Ncf4, Ahrr, Tnnt3, Sdf2l1, Cypt2, Vldlr, Eva1c, Prg4, Or5ac25, Or4q3, Or1e26, Cyp2a22, Pirt, Or10al2, Mt2, Edem1, Thrsp, Fmo3, Il1r1, Mgst3,
Hyou1, Gask1a, Egr1, Xlr3b, Nr0b2, AB124611, Crip2, Orm3, Msx1, Tlr8, Cdpf1, Mt1, Or6z7, Uroc1, Trap1a, Nipal1, Sh2d6, Gadd45b, Ccnd1, Ciart, Btg2, LOC100048345, Sel1l, Prepl, Entpd3,
Noto, Tsc22d3, Wnt3a, Or6c8, Epb41l4a, Prr23a4, Insig1, Mir503, Myef2l, St6galnac1, 4921509C19Rik, Gpr15, Zfp395, Lcn2, Fzd1, Ppargc1b, Or10v9, Acta1, 5930403N24Rik, Or4k40, Slc16a8, Arrdc3, Rsph4a, Steap3, Itgad,
Rhov, Klk1, Usp2, Bhlhe40, Slit3, Tubb2a, Or51ai2, Dusp1, Agt, Mchr1, Tm6sf2, Uap1, Id2, Slc16a5, Creld2, Angptl8, Edaradd, Atp2a1, Or5k1b, Insyn2a, Lgals12, Or52s6, Saa2, Or2z2, Gimap9,
Ghrh, Or14a259, Vmn2r71, Ly6e, Gls2, Ctsc, Ppp1r3b, Jun, Dbx1, Nsg2, Ccn1, Ccl27al, Inmt, Mafb, Cyp2a5, Krtap4-26, Dusp6, Fos, Smim33, Acot4, Sbpl, Trim40, Ces1g, Sds, Krtap4-2,
Cbx4, Igkv8-30, Klf10, Dbp, Acot3, BC100451, Ddah1, Ntsr2, Apol7a, A1bg, Mptx1, Krtap9-22, Prl8a1, Tpte, Or8b42, Prss1l, Lta, Ier2, Or5d46, Saa4, Lrtm1, Mir326, Myot, Tcim, Ramp3,
Aqp8, Or2t48, Hexim1, Sik1, Abcd2, Etnk2, Hspb3, Sbp, Itih4, Stambpl1, Aldh1b1, Mb, Serpine1, A730008H23Rik, Scd1, Gml, Or10d4, Kif5c, Or13ae2, Fam217b, Cyp2c70, Il24, 7330403C04Rik, Dct, Slc7a1,
Cdkn1a, Mir224, Ly6g5b, Oprd1, Nnmt, Kbtbd6, Slc22a26, Snora2b, Pdk4, Or6b2, Tbr1, Mir679, Cd5l, Rag1, Xlr5a, Rhobtb1, Abcb1a, Palld, Snx31, Tmem51, Xlr4c, Panx2, Gm2a, Mir297b, Sgk2,
Ifitm2, Ckm, Gstt3, Zfp658, Rasl10b, Vmn1r58, Kcnk5, Abhd16b, Castor1, Styxl2, Klk1b24, Or7d9, H3c15, Cox6a2, Or2t6, Or4d10b, BC089597, Or52e2, Slc47a1, Synpo2, Or12e13, Slc7a7, Wnt8b, Serpinb1b, Or8k38,
Gm1995, Upp2, Ptf1a, Or7c19, Cxcl13, Smad7, Gm4956, Lrg1, Sult3a1, Mir487b, Tcf21, Ccl27a, Krtap31-1, 9030619P08Rik, Saa3, Lce3a, Oprk1, Rgs16, Id1, Chit1, Skint11, Syvn1, Mir205, Gcnt2, 4930579G24Rik,
Prdx6b, Map2k6, G0s2, Cox8c, Slc9b2, Mir423, Acnat2, Txnip, Mir181a-2, 4930563E22Rik, Apcs, Lrrc30

Down-regulated or lower (288):
1600029O15Rik, 1700028K03Rik, 1810030O07Rik, 9530009G21Rik, Abca8b, Abcg2, Abtb2, Adh6-ps1, Ankrd49, Apobec1, Apobec4, Arhgef26, Arid5b, Asns, Atrn, Bbs4, Bbs5, BC003331, BC080695, BC094916, BC117090, Btbd19, C6, C8b, Caps2,
Carmil1, Catsper2, Catsperz, Ccdc122, Ccdc198, Ccnb1ip1, Ccnb3, Ccnc, Cd24a, Cd84, Cdkl5, Ces3b, Cfap20dc, Chil3, Cibar1, Cidec, Cish, Cmah, Colec12, Cops5, Csrp3, Ctla2b, Cwc22, Cyp2c68, Cyp4a12a,
Cyp4a12b, Cyp7a1, Cyp7b1, D3Ertd751e, Ddias, Ddx25, Ddx3y, Degs1l, Depp1, Dhx36, Dio1, Dmtf1, Dpp7, Drc3, E2f8, Efcab10, Egfr, Eif1ad7, Eif2s3y, Eif4a3, Eif4ebp3, Elovl3, Etnppl, Fabp2, Fitm1,
Gch1, Gcnt4, Glipr1l1, Glyat, Gm10033, Gm12271, Gm13629, Gm4724, Gm4871, Gm6710, Gm773, Gnl3, Gpcpd1, Gstp2, Gtpbp4, Guf1, Gvin-ps3, Gvin-ps5, H1f2, H2-T27, Hacl1, Haus6, Hecw1, Hhex, Hivep2,
Hmces, Hoxa1, Hps4, Hsd3b2, Hsd3b5, Hsd3b6, Hunk, Hycc2, Idi1, Ift27, Iigp1b, Iigp1c, Il15, Impdh2, Ip6k2, Iqcf3, Ireb2, Kcna5, Kcnj14, Kcnj16, Kcnt2, Keg1, Klra5, Klrh1, Krt26,
Krt9, Lce1a2, Lcn4, Lgr5, Lifr, LOC100043315, Lpin1, Magea3, Magoh, Map4k5, Mcm10, Mdm2, Meis2, Mettl21e, Mir17hg, Mir19a, Mir340, Mir547, Mmrn1, Mroh4, Mug7-ps, Mup20, Mup21, Nabp1, Nae1,
Nip7, Nlrp2, Nol10, Myc, Nop58, Nudt7, Lnpk, Obox7, Obp2a, Onecut1, Or10ak9, Or11g26, Or12j5, Or1o3, Or2ag16, Or2aj6, Or2t46, Or4k5, Or5d38, Or5h23, Or5w1, Or6b1, Or6c3b, Or7e165, Or8b46,
Paqr9, Pcdhb3, Pcgf6, Pdilt, Pfkfb3, Pgm3, Phaf1, Phf11c, Phlda1, Phtf1os, Pisd-ps2, Plcxd2, Plk3, Pop4, Ppig, Ppp1r2-ps7, Prb1b, Prl5a1, Ptbp2, Ptpn4, Pus3, Ramacl, Rarres1, Rbm17, Rec114,
Reps1, Rfc4, Rnf125, Rnu2-10, Rny1, Rock1, Rpp40, Scgb1b27, Sclt1, Serpina4-ps1, Serpinb3b, Setdb2, Sf3b6, Sh2d1b1, Six5, Slc25a30, Slco1a1, Slco1a8, Smg8, Snora24, Snora28, Snora34, Snord115, Snord15a, Snord16a,
Snord1b, Snord22, Snord32a, Snord33, Snord35b, Snord47, Snord49b, Snord53, Snord58b, Snord61, Snord68, Snord73b, Snord82, Snord95, Snord96a, Snrpf, Snx10, Socs2, Spata22, Spmip7, Sprr2b, Sult2a8, Susd4, Taf1d, Taf9,
Tex24, Tgds, Timcc, Timm8a1, Tmem69, Tnfsf4, Tsga13, Tslp, Tuft1, Ugt2a3, Ugt2b1, Ugt2b35, Ugt2b37, Ugt2b38, Ugt2b5, Uty, Uvrag, V165-D-J-C mu, Vamp7, Vmn1r203, Vmn1r53, Vmn2r13, Xlr, Xpo1, Zdhhc13,
Zfp1008, Zfp157, Zfp386, Zfp458, Zfp605, Zfp85, Zfp931, Zfp942, Zfp943, Zfp971, Zfp975, Zswim2, Zyg11a
